Organism: Rattus norvegicus
Source: Enrichr library DrugMatrix
Set type: genes differentially expressed in rat or human cells and tissues after a compound
Resource: https://ntp.niehs.nih.gov/drugmatrix/

Up-regulated or higher (298):
Aadat Abcc1 Abhd14a Abhd14b Abhd8 Abi1 Acaa2 Acox1 Acy1 Add3 Adh1c Adipor2 Adora3 Adprs Adtrp Aifm1 Ak3 Akr1b1 Amacr Anapc11 Apcs Araf Asic3 Atp5mc1 Atp5mc2
Atp5mc3 Atp5po Atp6v1f Baat Banf1 Bckdhb Bgn Bkgd C13h1orf115 C17h6orf62-ps1 C18h18orf32 C1qbp Calm3 Cavin3 Ccnt2 Cd48 Cd63 Cdc42 Churc1 Ciao2b Cisd1 Clcn1 Clp1 Clpx Col4a1
Col4a5 Col5a1 Col6a3 Comt Cp Cpd Cpne3 Cryz Csde1 Csrp1 Cth Ctsd Ctsh Cwc27 Cx3cl1 Cxcl12 Cxxc5 Cyb5a Cycs Cyp4a8 Dab2ip Dapk1 Dcn Ddx6 Desi2
Dpm2 Dstn Dusp2 Dusp7 Dyrk2 Echs1 Eci3 Eef1b2 Egf Ehd1 Eln Elovl1 Emc10 Epcam Erlin1 Esd Fabp4 Fbln5 Fbp1 Fh Fhl1 Flna Fmo3 Fndc3b Ftcd
Fyttd1 G0s2 G6pc1 Gabarap Galnt2 Gars1 Ghdc Git2 Glmp Glod5 Glul Gpx3 Grhpr Gsta2 Gstt3 Hacl1 Hadh Hadhb Hao2 Hectd1 Hibadh Hmga2 Hmgb2 Hnmt Hnrnpm
Hp1bp3 Hsbp1 Hspa8 Hspb6 Hspe1 Id1 Id2 Id3 Igfbp3 Il6st Ing4 Inhbe Ipmk Isg20l1 Isyna1 Itm2c Kcnt1 Klk1b3 Pnp Kmt2b Kti12 Lactb2 Lamp1 Ldha LOC103690178
LOC366772 Lrp6 Ltap1 Ltbp4 Lypla2 Maf Maf1 Mag Map3k12 Mcrip2 Med1 Med20 Mef2a Mgp Mgst1 Micos10 Mrpl18 Mrps5 Msl2 Mxd4 Napa Ndfip1 Ndrg1 Ndufa3 Ndufb5
Ndufv2 Nedd4 Nid2 Nipsnap1 Nlgn2 Npm1 Nr1h4 Nrep Nt5e Orm1 P4hb Pacc1 Palm2akap2 Papss1 Pccb Pcmtd2 Pcolce Pdzk1ip1 Pgap6 Phb2 Pkig Plau Pld2 Plpp3 Pnpla2
Pnrc1 Podxl Pold4 Popdc2 Prdx1 Prdx2 Prelid1 Prlr Psat1 Psmd11 Pth2r Pts Pyroxd2 Rab11fip3 Rack1 Rapgef5 Rarres2 Rbbp7 Rbp1 Rbpms2 Ren Retsat RGD1561181 Rpl12 Rpl23
Rps8 Rpsa RT1-Da Sdhb Sdhd Sec22b Selenof Serp1 Serpini2 Sert1 Sertad2 Shmt2 Slc16a1 Slc22a18 Slc25a3 Slc25a30 Slc25a4 Slc25a52 Slc3a1 Slc4a4 Slc7a9 Slco1a8 Sod1 Sox18 Sparc
Spp1 Spp2 Src Ssr2 Stmp1 Sub1 Sult1c2a Sult2a2 Dst Sumo3 Sypl1 Syvn1 Tacr1 Tagln Tgoln2 Thada Timm17a Tjp1 Tm9sf2 Tmed2 Tmem150a Tmem50a Tmlhe Tnc Tns1 Tpm2
Tpm4 Tprkb Tspan8 Tst Tubb4b Tubb5 Txn1 Txnip Ube2f Ube2j2 Ucp1 Upb1 Usp14 Vamp2 Vdac2 Vdac3 Vnn1 Vrk3 Wbp1l Wdr83os Wls Ybx1

Down-regulated or lower (302):
Abca2, Abcb10, Acadl, Acadm, Acads, Acsl3, Acsm2, Acss2, Adi1, Agxt2, Akr1a1, Akr7a3, Alas2, Alb, Aldh6a1, Anapc5, Ap2m1, Apoe, Apoo, Arf4, Arf5, Arhgdib, Arl2bp, Arl6ip5, Arl8b,
Atp2b1, Atp5f1a, Atp5f1c, Atp6v0e2, Atp6v1h, Atrnl1, Babam2, Bckdk, Bsg, Btf3, C5h1orf210, Camk2n1, Cand1, Canx, Ccl6, Ccn2, Ccni, Cd74, Cdh1, Cdhr5, Cela1, Cfap20, Chchd4, Chd1l, Chkb,
Cib1, Cldn7, Clk4, Cln6, Cndp1, Coa5, Copb2, Cops4, Cops6, Cops9, Cotl1, Cox19, Cox7a2l, Cox7b, Cr1l, Creg1, Cstb, Ctbp1, Ctsl, Cubn, Dcxr, Ddit4l, Defb1, Degs1, Depp1,
Dhrs11, Dnaja2, Dohh, Dpp7, Dus1l, Dusp3, Eif2s1, Eif5, Eps8, Ermp1, Espn, Etnk1, Ezr, Fahd2a, Fam107b, Fam20c, Fam76a, Fbl, Fbxo9, Fbxw11, Fth1, Fxyd2, G3bp2, Gadd45gip1, Gal,
Galnt11, Gatm, Gbe1, Gc, Ggh, Gipc2, Glyr1, Gng13, Gnpnat1, Gnptg, Gpha2, Grpel1, Gsta3, Gstp1, Guk1, H1f0, Haao, Hcfc1r1, Hdac6, Hexa, Hif1a, Hmgn1, Hmgn3, Hoga1, Hp,
Hprt1, Hsd11b2, Iah1, Ibsp, Idh3g, Immt, Ip6k1, Irf2bpl, Isoc2b, Itgb1bp1, Ivd, Jade1, Kdelr1, Kiaa1191, Klc1, Kmt5a, Lad1, Lage3, Lamtor2, Larp4b, Ldhb, LOC302085, LOC690109, Lrp2, Lsm5,
Lyz2, Macrod1, Mapk6, Mapk8ip1, Mfn2, Mif, Mpp1, Mrfap1, Mrpl16, Mrpl46, Mrps16, Mrps24, Mrps7, Msrb1, Myh9, Nap1l4, Ndufa5, Ndufb11, Ndufb8, Nek9, Nfe2l2, Nfib, Nherf1, Nit1, Nit2,
Nnt, Nr0b2, Nubp1, Odc1, Oplah, Ostf1, Pabir1, Pah, Pck1, Pdk2, Pex13, Pgcka1, Pgk1, Pgrmc1, Pitpnb, Pklr, Plbd2, Plcg1, Plpp2, Ppdpf, Ppfia4, Ppp1r1a, Ppp1r1b, Ppp2cb, Ppp2r5e,
Prodh2, Prph, Psma4, Psmb7, Psmc2, Psmd12, Ptgds, PTHR1, Pttg1ip, Puf60, Pxmp4, Rab5if, Rab6a, Rad23b, Rbis, Rbm39, RGD1564906, Rhcg, Rhoa, Rnf128, Rnf130, Rnf19a, Rpl10a, Rpl29, Rpl32,
Rpl6, Rps10, Rps11, Rps17, Rps19, Rps20, Rps3a, Rraga, Rrp7a, Rtl8a, S100a1, S100a16, Samm50, Sar1b, Sccpdh, Scoc, Scp2, Sdcbp, Sdf2l1, Selenop, Septin4, Sft2d2, Skic8, Slc22a1, Slc22a12,
Slc22a2, Slc25a10, Slc3a2, Slc6a8, Slc7a12, Smad5, Smpd1, Snw1, Snx5, Snx6, Sptbn1, Srrm2, Srsf11, Stmn1, Stx7, Swi5, Taldo1, Tardbp, Tbca, Tff3, Tln2, Tm9sf1, Tmed9, Tmem126a, Tmem252,
Tmem256, Tnfsf12, Tpt1, Tsc22d1, Txndc12, Txndc15, Tyrobp, Uba2, Ube2b, Ubl3, Ugdh, Ugp2, Uqcc2, Urod, Vegfa, Vmp1, Vps29, Vps51, Wbp2, Wdr12, Wfdc2, Xylb, Yipf1, Yipf5, Zfc3h1,
Zfp36l1, Zmat2

Set: Daunorubicin-1 mg/kg in Saline-Rat-Kidney-5d
